# Targinine

Organism: Homo sapiens
Source: Enrichr library LINCS L1000 Chem Pert Consensus Sigs
Set type: genes differentially expressed after treatment with a drug or compound
Resource: https://maayanlab.cloud/sigcom-lincs/#/Download

Up-regulated or higher (247):
ADGRA3, ADH1B, AGTR1, AKR7A2, AKR7A3, ANOS1, APEX1, APLP2, APOBEC3B, ARNT2, ASL, ASPM, ATAD2, ATP9A, AUTS2, BACH2, BCL7A, BUB1, CADM1, CAMK2N1, CANX, CAPG, CARTPT, CASP10, CASP2,
CASP3, CAV1, CAV2, CCL2, CCN2, CCNA2, CCNB2, CD151, CD44, CD81, CDC45, CDCA4, CENPF, CENPU, CHMP6, CHN1, CHST2, CIAO3, CLDN7, COL11A1, COL14A1, CORO2B, CPB1, CRYBG1, CTTN,
CXCL11, CXCL12, CXCL8, CYBRD1, DCLK1, DEAF1, DGCR2, DHCR24, DIXDC1, DKK3, DLD, DLX2, DSE, DUOX2, EFNA4, EIF2S3, EIF3L, EIF3M, EIF5A, ENC1, ENO1, ENPP2, EPB41L4B, EPHB2, ERBIN,
FADS3, FAM171A1, FASN, FEN1, FKBP1A, FZD2, FZD5, GALNT12, GALNT3, GALNT7, GANAB, GBP1, GEM, GNG11, GNPTAB, GPER1, GPM6A, GPNMB, GREM1, HACD3, HAT1, HDHD5, HERC6, HIRA, HMGA1,
HNRNPM, HPCAL1, IFI44, IFI6, IGFBP5, IGLL1, IL11, IL6, ILF2, IMPDH2, INHBA, INHBB, INSM1, IRF7, ITGB1BP1, JCHAIN, KAZN, KCNS3, KDM5D, KIF14, KRT19, LAP3, LIMCH1, LOX, LRRN3,
LSS, LUM, MAGEA3, MAGEA6, MAMLD1, MAN1C1, MAN2A1, MARCKSL1, MBTPS1, MDK, MET, MEX3D, MKI67, MPHOSPH8, MT1E, MT1F, MX1, MYB, MYLK, MYO10, MYO5C, NFE2L3, NMU, NREP, NRN1,
NTRK2, NTS, NUSAP1, NXN, OLFM4, PATZ1, PBX3, PBXIP1, PCDH9, PCGF2, PCLO, PCNA, PCP4, PCSK1, PDAP1, PEA15, PHACTR2, PHLDA2, PI4KA, PIK3CA, PIP, PKM, PLAU, PMP22, POLG2,
POU4F1, PPARG, PPOX, PRAME, PRKAR2B, PRPF19, PSMC3, PXDN, QRSL1, RANBP1, RBM3, REL, RHOBTB3, RIN2, RNASET2, RND3, RNF144A, RNF167, RNH1, ROCK2, RPS4Y1, RPS6KA5, RRAS2, RRM2, SDC2,
SELENBP1, SFRP1, SH3BGRL, SH3BP4, SHMT2, SHROOM2, SLC25A1, SLC25A6, SLC35A3, SLC6A8, SMAD1, SMARCA2, SOD2, SORBS2, SOX9, SSBP2, STC1, STMN1, TBC1D16, TBL1XR1, TBX3, TCFL5, TENT4A, TERF2, TKT,
TMEM131L, TMEM158, TNC, TNFRSF21, TOX3, TPM4, TRAF5, TRIM38, TRMT5, TSPAN4, TUBB, TUFT1, USP18, VEGFA, VEGFC, VLDLR, VTCN1, YES1, YWHAQ, ZBTB18, ZNF107, ZNF652

Down-regulated or lower (244):
PSMA6, AVPI1, CALCA, ADGRG6, ACSL4, EMX2, MUC16, AQP3, KRT1, STOM, HOXA5, FNBP1, B4GALT4, LYPD1, FCGR3B, COX7B, UQCR11, S100A12, CILP, SPRR3, KLK7, CLDN10, GPX7, ELOVL2, NDUFB1,
SLC38A6, ISCA1, CSTB, HAL, LMCD1, SPRY4, HOXB2, KLHL9, RAB32, SPRR1B, PYCARD, TREM1, CAPRIN2, VNN1, TOB1, SERPINB5, CSF2RB, CALML3, BDH2, DZIP1, ITGB2, ADGRG2, TXNDC9, ASRGL1, SAT1,
SLC26A2, SIK1, ANAPC13, RPS27L, S100P, GNA15, CCL20, TLR4, VAT1, COX7A2, HTRA1, RBP1, PLAC8, CKS2, MUC5B, SMC1A, PTS, UGT2A3, SRC, TSC22D1, CGA, KRT23, PEG3, UQCRH, ALOX5AP,
BEX1, ALDH3A1, LST1, NDUFB8, ARAP3, PLGRKT, COX17, RPL39L, IL2RG, MGAM, CTSE, KRT6A, LYZ, SELENOW, CPM, SCRG1, COX5B, PRKCQ, PTCH1, PTPRZ1, ID1, ABCC5, PUDP, DMTF1, SCGB1D2,
MYOT, NPIPA1, RGS4, FBXO9, FGFBP1, CDH2, SFN, IDE, SPP1, SMAD2, TUBB2A, CRIP1, ZNF423, C3AR1, SMPX, ACSL5, CEACAM6, AIF1, NPTX2, ST6GALNAC2, UQCRQ, MYBPC2, RGL1, ATP6V1G1, BMP6,
MPDZ, ITGAE, SLIRP, KRT10, TMEM176B, GATA2, MEIS1, TIMM8B, FCGR2B, GMFG, MOK, ANO1, SPINK1, DYNLRB1, CDKN1A, ID4, BTG2, KRT14, CYBA, FOS, CLEC11A, NKG7, CLIP3, OLFM1, ELOVL4,
PHF1, RABAC1, RIMBP2, ASCL1, TF, ALDH1A1, DNAJB6, TNFAIP3, DKK1, CDH19, HSD17B12, E2F2, TXNL1, UBE2D2, PRG2, DLK1, HOPX, TMEM176A, GRAMD1C, TSPAN7, ATP1A2, SERPINB1, MAP1LC3B, ADA, SLC47A1,
TGFA, VAPA, GK, RCBTB2, POLR2I, ESR1, EAF2, GPX2, GNAQ, F13A1, LAT2, TXN, HSPA2, ABLIM1, CLC, SLPI, RNF13, GSAP, BEX3, KRT6B, TUBB2B, ANXA1, IFI27, TIMP3, CYP4F3,
DNAJB9, CYP27A1, MPPED2, ELOB, LMO2, SQOR, NQO2, RAB5IF, FXYD3, SCGB2A1, HSPA1A, C5AR1, GOLT1B, ALPK3, AHNAK2, NMRK1, FCGRT, CEACAM1, DAPK1, ACOT13, REC8, SPRY1, KLF2, AHCYL2, CDKN1B,
AKR1B10, COX6B1, NEK9, MAP2K5, LY6H, PNMA2, SERPINE2, ANPEP, SERPINA1, OLR1, NME5, LGALSL, SLC2A5, A2M, CYCS, TBCB, DYNLL1, PERP, ZFP36
